Organism: Homo sapiens
Source: KEA3, L1000FWD kinase drug targets library
Content: genes that change under drugs that target the kinase (L1000)

Genes (470):
ABAT ABCA8 ABLIM1 ACAT2 ACBD3 ACTC1 ADCY9 ADD3 ADGRL2 AEBP1 AHR AKAP12 AKR1C1 AKR1C2 AKT3 ALDH1A2 ALDOB ALOX5 AMD1 AMFR ANO1 ANTXR1 ANXA1 ANXA2 AOC1
APOBEC3G APOM AQP3 ARFGAP3 ARG2 ARHGDIB ARHGEF3 ASCL1 ATP1A1 ATP1A2 ATP2C1 ATP6V0D1 ATP6V0E1 ATP6V1H ATP9A B4GALT5 BAD BBOX1 BCHE BEX1 BEX3 BGN BMP5 C1R C1S
C7 CA1 CA4 CADM1 CAMKK2 CAPN2 CAPN3 CASP4 CAST CCL18 CCL21 CCL4 CCL5 CCN2 CCND2 CD177 CD1A CD1E CD24 CD36 CD47 CD55 CD58 CD93 CDC42
CDC42BPA CDH13 CDK7 CDKN1B CDKN1C CDO1 CEACAM6 CES1 CFB CFI CHPT1 CHRDL1 CHST2 CILP CISD1 CITED2 CLDN10 CLEC2B CLIC2 CLIC3 CLIC5 CLTB CMAHP CNN3 CNOT4
COBL COL14A1 COL1A2 COL3A1 COL4A5 COL5A1 COL5A3 COX8A COXFA4L2 CPD CPM CREBBP CRISP3 CRTAP CRYAB CSNK1E CSNK2A1 CSRP1 CUEDC1 CX3CR1 CXCL11 CXCL8 CXCR4 CYFIP2 CYP1B1
CYP4A11 CYTL1 DAB2 DCXR DDC DDX17 DEPTOR DHDDS DHRS9 DICER1 DIO1 DNAJB1 DPEP1 DPYS DRAM1 DSC3 EDNRB EEF1A2 EFEMP1 EGF EGFR ELF3 ELF5 ELOVL5 EMP3
EPAS1 EPB41L4B EPCAM ERVMER34-1 ESF1 ETNK1 ETS1 ETS2 ETV1 EZR F3 FABP1 FABP7 FAM111A FASTKD5 FBLN1 FBXO21 FBXW2 FCGBP FCGR2A FERMT2 FHL1 FKBP11 FN1 FNDC3B
FOLR1 FOXF1 FSTL1 FUBP1 FZD2 G6PC1 GALNT3 GALNT6 GALNT7 GAPDH GAS6 GAS7 GATA6 GCH1 GCLC GDF15 GLS GLUL GNLY GNPTAB GOLM1 GPC1 GPC4 GPM6B GPNMB
GPX1 GSN GSTM3 GSTT1 H2BC12 H2BC12L H2BC5 H2BC6 H2BC8 H2BC9 HACD3 HAS2 HBD HES1 HLA-DRA HMOX1 HOXC10 HOXC6 HP HPCAL1 HSPA13 HSPA2 HSPA8 ICAM2 ID1
IFI44L IFI6 IFITM1 IFNGR1 IGF1R IGF2BP3 IGFBP5 IGHM IGKC IGSF3 IL13RA1 IL1R1 IL1R2 IL6ST IL7R IRAG2 ISG15 ITGA7 ITGB4 ITGBL1 JAG1 JPT1 JUP KAT6A KCNJ15
KCNJ16 KCTD5 KIF14 KIF5C KLK10 KLK11 KLK8 KNG1 KRT15 KRT7 KRT81 KTN1 KYAT3 LAMP3 LAPTM4B LARP4B LEFTY1 LGALS1 LGR4 LHFPL6 LIMCH1 LOXL2 LPL LTBP2 LY6D
LY6E LY96 MACF1 MAGEB2 MAGED1 MAN2B1 MAP2K3 MAPKAPK2 MAPT MARCHF6 MARCKS MBOAT7 MET MGP MICAL1 MIR22HG MLPH MMRN1 MPO MS4A12 MSLN MSRB1 MTERF3 MUC1 MUC5B
MXRA5 MYO1B NAV3 NCAPD2 NDUFA9 NEFH NFATC3 NFATC4 NFE2L3 NLRP2 NOP56 NQO1 NR2F2 NRGN NRIP3 NTRK2 OAT ORM1 OXA1L P2RY14 P4HA2 PACSIN2 PAK1IP1 PARD3 PBX1
PCDH9 PCSK1N PCSK5 PCSK6 PDCD4 PDE2A PDIA5 PDLIM4 PDXK PER3 PERP PGBD5 PGR PIK3C2B PIK3CA PLA2G2A PLA2G7 PLOD2 PLP1 PLPP3 PLPPR4 POLD4 POSTN PPBP PQBP1
PRKAG2 PRKCD PRSS21 PSAT1 PSMD10 PSRC1 PTPRZ1 QDPR RAB20 RAB21 RAB27A RAC2 RAD51C RAMP1 RBMS1 RGS17 RHOQ RND3 RNF128 ROBO1 RPIA RPL22 RRAS2 S100A10 S100A8
S100P SAR1B SAT1 SCAF11 SCD SCN3A SCRN1 SEC22B SEPTIN6 SERBP1 SERPINA1 SERPINA3 SERPINB5 SETD5 SETD6 SF1 SFRP1 SFXN3 SH3BGRL SHMT1 SLC12A1 SLC12A2 SLC16A4 SLC1A3 SLC26A2
SLC35G2 SLC39A6 SLC3A1 SLC7A8 SLCO3A1 SMARCA1 SNF8 SNX7 SORBS1 SPART SPEN SPRR2B SPRY2 SQLE SRP72 STS STXBP6 SUGP2 SULT1C2 SYNCRIP SYNE1 TACC1 TACSTD2 TARBP1 TBC1D8
TCN1 TES TF TFPI2 THBS2 TIMP3 TLE1 TLE2 TMC5 TNFRSF21 TOMM20 TOP2A TOX TPBG TPI1 TRAC TRD TRDV3 TRIM29 TSPAN8 TTC3 TUBB2A TUSC3 UBE3C UCP2
UGDH USP33 VCAM1 VCAN VDAC1 VDR VEGFA VLDLR WDFY3 WFDC2 WT1 XBP1 XIST ZFAND5 ZFPM2 ZIC1 ZMYND8 ZNF107 ZNF395 ZNF423

Set: PRKACA.ROCK1.ROCK2 CPC018 NPC 24H:BRD-K76617868-003-03-6:10
